Chronic Intermittent Ethanol Withdrawal GSE139408 2
Homo sapiens, Enrichr library RNAseq Automatic GEO Signatures Human

Study: GSE139408
Set type: genes differentially expressed between conditions of a GEO RNA-seq study

Up-regulated or higher (250):
CNR2, RGPD5, TNFRSF25, SLC12A7, PNKD, RP11-974F13.5, PRDM9, RGS7, RP11-261C10.7, FAXDC2, EML3, PFKL, ABHD17A, HMGN5, PDZK1, TMEM221, TMEM42, RP11-403F21.4, DNM1P51, GALT, AC005154.8, CCS, RP11-1023L17.1, RP11-44M6.3, ASIC3,
TCEAL1, ADGRF3, MTHFSD, RCSD1, WFDC1, AMZ1, CTD-2550O8.5, DGKD, GLB1L, CLDN15, CHKB, ERMN, FBXL9P, CTD-2545G14.7, JDP2, PDSS2, CHIC1, TRPA1, INPPL1, STARD3, ZFYVE28, LAMA1, PSMB9, PHLPP1, RP11-432B6.3,
RBM38, LMTK2, AL513523.2, IER3, ULK4, RDH13, AP000275.65, HP, LINGO1, IGHVII-30-43, RABL2A, CHTF18, RP11-73B2.6, PLEKHM1P1, AC234582.1, MROH7-TTC4, CD72, CARMIL3, PPP2R5B, SULT1A4, AL022397.1, IGFL4, CHST5, AC241377.1, SH3BGR,
SSUH2, CCDC87, ATG16L2, OSBPL10, MAGED4B, RP11-529K1.3, DCHS2, PCDHB4, EXD1, ARHGDIG, RNF113A, INHA, PPIP5K1, ARFRP1, C2orf92, BAK1, SNX18P12, HOXD1, TRIM22, ALMS1P1, TRAPPC14, RHBDL1, RPUSD3, PEX6, TM4SF19,
TP73, USP35, RASAL1, SLC71A3P, SIGLEC8, TMEM59L, CTC-398G3.2, GOLGA6L7, LEMD2, MCRIP2, HESX1, CA11, SHLD2P3, LINC00674, TPRA1, C7orf25, UBE2R2, INTS5, MICALL1, CMTM8, GOLGA6L5P, IBA57, CFAP206, SLC25A19, PIWIL4,
C3, VPS28, ZCCHC8, TYSND1, PINX1, RP11-408P14.1, PPP1R12C, TBC1D9B, KB-1980E6.2, ESAM, GRIN3B, RP11-192H23.4, HEXIM1, RP11-468E2.1, MTMR9LP, KCNH3, RDH16, TOP3B, NAA60, SVEP1, XXBAC-BPG32J3.22, CYP4F29P, PKD2L2, PPOX, EEF1AKMT1,
CPEB1, RP11-298I3.5, RP11-552F3.12, HACL2, SEMA3B, EFHC2, CD99P1, TEKT4, UBTD1, GGACT, BICDL1, MAP1LC3A, LGI1, CLIP2, SIN3B, SYNPO2L, POU2F2, ARHGEF26, TAMALIN, CYP2W1, TMEM145, RTEL1-TNFRSF6B, GPHRB, ANKRD36BP2, SMG1P1,
CRYBG2, LHFPL3, CCDC3, PIGR, COQ7, TRIM17, LIPC, RAB6C-AS1, SLC14A1, MXRA8, ALDH4A1, RPL14P1, LAMP3, GLRX, HPX, CELP, GPATCH3, KLRK1, ZNF554, CDK11A, TCEA3, CHEK2, ZGLP1, ASB16, MMEL1,
BBS1, SHE, FOSB, SLC7A3, MAPK13, TP53TG3F, DRC10, NADSYN1, TTC39B, PSMC1P1, AL513523.1, TMEM63A, MOGAT3, GFER, SLC8B1, SMG1P5, PPP1R37, ATAD3B, FAM86JP, ADCY6, SCAMP5, HNRNPA1L3, FCRL1, FABP3, RP11-2I17.1,
PHC1P1, RP11-343C2.11, RP1-27O5.3, NDOR1, YJEFN3, SLC7A6OS, MTND2P40, DNAH14, RP11-561C5.4, NLRC3, DENND1B, EPHA1, SPATA6L, MRPS28, FAM47E-STBD1, RPS2P46, SPINT2, SIGLEC11, AL513122.1, SAXO2, FOXD4L1, ZNF598, ZPR1, ITIH5, DERL3

Down-regulated or lower (250):
CEP164P1, AGPS, SNAP25, DPY30, YES1, GPHRA, RP11-554D14.2, USP33, TBXAS1, NKAP, TMEM167A, DLAT, DNAAF4, IMPA1, ZNF680, GSG1L, NAF1, DR1, SRFBP1, NDUFB9, SRSF12, QNG1, ZNF737, DIMT1, REP15,
VN1R108P, ARV1, OLA1, SLC44A5, RB1CC1, RTKN2, AP5M1, CSF1R, ATG7, ZNF708, OFD1, APPL1, LRAT, FEM1B, FBXO34, PSG2, ANKIB1, AL109923.1, PCDHGB6, ATR, ZMYM1, CCDC112, ALG9, ZNF841, RP11-529F4.1,
PCDHA12, STAG2, RWDD1, CDK1, EEF1AKMT2, ZBED8, NAMPT, NEIL3, DNAAF11, FAR1, RBPJ, CCDC34, TMEM123, TMEM158, CEP15, AQR, ARLN, ZNF782, RHOT1, TMEM184C, ATP5PF, CIP2A, NCAM2, REXO2, COMMD3-BMI1,
AC004076.7, TBX6, RDX, CDC50B, IGFALS, RP11-848P1.9, SLC15A4, FBXO33, CCDC152, SGCD, RBIS, SPATA9, UPF2, GPR78, ZBTB3, BEST4, SHMT1, SNRNP27, TAF3, KRR1, SKINT1L, IRX6, SLC25A21, SLC25A46, LSM12P1,
GS1-259H13.13, GK, ZNF766, MAGED4, SSB, LYRM7, APOOL, RP11-717K11.2, MAPRE2, UBA6, FXR1, ZNF480, CTD-2026D20.3, ACTG1P9, DUOX2, DDX46, CACNG5, IGHV4-34, ARGFXP2, AC145212.1, AC017081.3, IFT52, R3HCC1L, AL358852.1, CHM,
ASCC1, BMS1, ARL14EP, MPHOSPH10, RP5-850E9.3, GBP4, DRC5, CNOT7, VNN3P, KRAS, POU5F1, TRAPPC6B, UTP15, GPKOW, SAMTOR, LUC7L2, RPL6P27, DPPA4, AL356053.1, PWWP2A, RP5-994D16.12, DHRS4L1, RPSAP48, RNF182, HSPBAP1,
PCNX4, HBS1L, LRIF1, PIGZ, ARL5B, RP11-45M22.4, BLOC1S5-TXNDC5, TMEM117, AC018804.6, ZP3, RP11-326A19.5, JADE1, ZCCHC10, MACROD1, CNTNAP3B, NUDT15, PCDHGB5, ALG1, INTS8, BRIP1, HLA-DMA, ETFRF1, PLA2G4F, GNG2, CENPK,
ZNF625-ZNF20, EBLN2, HSD17B8, ZMPSTE24, AC233755.2, RAB40A, TRAPPC2L, NUGGC, SVIP, ZSCAN16, CENPU, RNF146, EPB41L2, RP11-359E7.3, ESCO2, ZNF138, ACRBP, SRP72, MAPK6, GNA13, RORC, MTIF2, CAB39, CTD-3074O7.11, CKLF,
PGAM2, ZNF583, PARP2, LRRIQ3, ZNF678, CR2, ZNF302, NOL11, AGGF1, PLCB2, RAB14, RP11-497H16.5, ZNG1C, PRPF4, AC090498.1, RP11-644F5.10, HYCC2, GSN, PPAT, AGBL4, PLA2G2C, MS4A2, HPF1, TRMT1L, PPIG,
ZNF879, RP11-505K9.4, RFC4, FITM2, PSIP1, POP5, PPP2R3C, SCAPER, IHO1, AC017081.1, ABHD12B, POP4, SNORC, MRPS18C, SPINT1, OPA1, DNM1L, SETD6, MIX23, RGPD6, ARL5A, SEPTIN14P19, GLI1, PTPN2, E2F8
